# Pentoxifylline_COLO 205

Organism: Homo sapiens
Source: Harmonizome dataset Tahoe Therapeutics Tahoe 100M Perturbation Atlas
Set type: drug perturbation
Association: gene-drug perturbation associations by differential expression of gene following drug perturbation
Measurement: gene expression by RNA-seq

Pentoxifylline perturbation in COLO 205 cell line (Tahoe Therapeutics)

Increased expression (100):
B2M FTH1 ZMYND8 LOC112694756 H1-0 GAPDH LCN2 HLA-B IFI6 B4GALT5 RHOBTB3 PKM HLA-A PTBP3 PTMA LIMA1 HLA-C BHLHE40 RNF43 MLPH ATP1B1 TXNIP HLA-E PGK1 EPCAM
EIF1 MAN1A1 ZFP36L1 PHLDA1 FTL IRF2BP2 LOC102724023 IL20RA ANXA4 DHRS3 NRIP1 RPL34 RPL7L1 NKD1 MKI67 SREBF2 RPS6 HSP90B1 RUNX1 GCC2 MACC1 C6orf132 RPL12 SNTB1 NDRG1
IFI27 IFNGR1 RPLP1 NCOR2 CPEB4 FHL2 CMIP UBC RACK1 KLF5 ERC2 OARD1 SLC38A1 BMP4 DDX17 SPATS2L ERO1A ELF3 RPL23 SCD PLA2G2A RPL35A TOP2A CTSB PRSS3
TMEM51 RNF149 ITM2B KRT19 KLF3 ENO1 PARP4 KPNB1 PPDPF IFITM3 WDR45B TPI1 PTPRF ABHD2 ATP1A4 SERINC5 PCK1 CMPK1 GNAS SPATA13 MACF1 TMC5 RPS8 CANX RPL37

Decreased expression (100):
INTS6, DNAJC15, LMO7, GMDS, RNF213, CYP3A5, ANXA2, HCN1, RIGI, EPSTI1, EGR1, MX1, DDX60, ZSWIM6, TJP1, FNDC3B, DDX60L, CCNL1, DNAJC3, PLSCR2, EZR, ARHGAP26, PLSCR1, SETX, ZBTB20,
VCL, BTBD9, CHST11, PRKCA, FOS, STAT1, AKAP13, EXT1, RAB7A, NABP1, N4BP2L2, SQSTM1, RSAD2, PCCA, STS, HM13, RAD51B, SDCBP, SEC31A, SPAG9, ARIH1, SP100, MCTP1, ERBIN, HIVEP2,
SAMD12, AGAP1, COG6, ZCCHC7, TUFT1, ANKRD10, IRF1, ZC3HAV1, FBXO39, GLS2, TM4SF19, ARHGEF38, GOLGB1, IMMP2L, ADIPOR2, EFNB2, TSHZ2, EXOC4, HNRNPC, CALU, UBAP2, LARP4B, FBXW7, FOSB, NPSR1,
UFM1, VMP1, DIAPH2, HMGCS1, ZNF292, EGLN3, LRRC8A, TPP2, EHBP1, TRA2B, TNFRSF10B, TRIO, KDM4C, FHIT, SND1, NAALADL2, UGGT2, HOMER1, MAML2, UGDH, MCL1, FNDC3A, ITPKC, PTK2, TRIM25
